Organism: Homo sapiens
Source: Harmonizome dataset CM4AI KOLF21J CRISPRi Gene Perturbation Atlas
Set type: gene perturbation
Association: gene-gene perturbation associations by differential expression of gene A following perturbation of gene B
Measurement: gene expression by RNA-seq

Increased expression (250):
TDRD9, HIC1, TRIAP1, LRRIQ3, RFPL2, RNASE1, MST1R, ASPG, WFDC1, KCNAB1, SLC5A5, HPX, NRG2, ANPEP, SPDYE17, PDE6C, SFTPD, SPMIP10, EBF2, NOTCH2NLB, CCDC170, MROH6, FOLR1, RAMP1, BARX1,
SP140L, RASA4B, PRR15, AKR1C2, SOX11, SPINK6, BSND, THAP4, MS4A4A, ELF4, RTKN2, SDHAF1, LILRA4, SLC6A1, SLC6A3, VCX2, SCGN, CFHR4, ASB12, ELSPBP1, TNFAIP3, CXCL2, TRPV5, ABCG4, F7,
TNS4, KCNE1, LACTBL1, MEIKIN, GIMAP4, GPR22, ASPA, CCNB3, APLN, TMEM191B, OR2AG1, METTL23, TKTL1, LRRC56, PAX3, DMRTC1B, LILRB3, KIF2B, TMEM276-ZFTRAF1, SELE, CES4A, HAO2, LINGO1, FKBP6, RHCG,
SPRR2F, CEACAM8, TBC1D3L, ANO3, LY6K, BHLHE41, EIF2S3B, CYRIA, DUSP13B, SAXO4, CIMAP1B, TMA7B, C20orf204, FYB2, NDUFAF8, DUSP29, CFAP141, CLXN, ILRUN, H3-5, OSTN, SLC22A1, NR1I3, CD48, CLIP4,
AKR1D1, FOSL2, TNFRSF14, SERTAD3, IRF7, CCDC17, RPS12, COX7A1, PRB1, NPNT, DNASE2B, HNF1A, PCDHGC3, GPR85, PNPLA4, MPPED1, VCX3B, PGA5, CAPN8, TLR2, NHLRC4, NHLRC1, DMBX1, SLC22A11, PDCL2,
FOXE3, ISL2, COL17A1, ZNF84, P2RX1, PATE4, KLK7, CFAP47, LRRC19, SAMD7, BAHCC1, PCDHGA3, C2CD4B, KCNK4, DPRX, S100Z, ANKRD63, HOGA1, DGCR6, CYP2A6, KLF9, ADAM8, SULT2A1, ITGB7, KRT222,
EPHA5, ERVV-2, KLHDC1, MEIS2, LMX1A, TTC29, SYT4, EVI2B, EVI2A, GSDMA, ART4, GFY, LY6G6D, LOXHD1, TPPP3, RETN, NFKBIB, LYN, NT5C1B, SOSTDC1, UBXN11, AKR7A3, RAB27B, CLEC1A, ART3,
BMX, TECTA, LOC105378220, SLC22A9, UBE2Q2, PRSS22, NRSN1, RHOJ, CYP2J2, CHAD, BCAS1, AGBL4, TEX38, PITX2, TGM1, TGM6, TRAF3IP3, WRN, GPR17, DDX4, OIT3, TMEM150B, ERMN, GNRHR, ZP2,
IL13RA1, LGR5, LRRIQ4, LGI1, NCCRP1, OR13A1, ETV7, SLC39A12, ACKR2, ALOX15B, SYMPK, CHD2, TREML2, MISP, BZW2, SCO1, CNTN1, APELA, RPL5, ARL13B, CRYGD, XPO6, ATP6V0E2, NSD1, MED6,
ZNF253, FGF11, EGR1, CBX1, USF1, HEBP2, CYP11A1, UQCC6, MKRN2, SET, PIK3C2A, DHRS7B, SGO2, IFRD2, ATL2, IMMP1L, CCDC137, MMAB, MIGA1, KIF2A, LRRC20, TOMM20, CKAP2, TRIM27, UCK1

Decreased expression (113):
- TPH2 (tryptophan hydroxylase 2)
- BCL6B (BCL6B transcription repressor)
- COL4A3 (collagen type IV alpha 3 chain)
- ANKRD13C (ankyrin repeat domain 13C)
- PTPN23 (protein tyrosine phosphatase non-receptor type 23)
- INTS6L (integrator complex subunit 6 like)
- CCT6B (chaperonin containing TCP1 subunit 6B)
- PRIMA1 (proline rich membrane anchor 1)
- SPSB1 (splA/ryanodine receptor domain and SOCS box containing 1)
- HNRNPA1L2 (heterogeneous nuclear ribonucleoprotein A1 like 2)
- CA10 (carbonic anhydrase 10 (inactive))
- AHSP (alpha hemoglobin stabilizing protein)
- DYNLT2 (dynein light chain Tctex-type 2)
- DNAH5 (dynein axonemal heavy chain 5)
- EIF3H (eukaryotic translation initiation factor 3 subunit H)
- TSC2 (TSC complex subunit 2)
- RPL13A (ribosomal protein L13a)
- SYNGR1 (synaptogyrin 1)
- ANXA7 (annexin A7)
- FMO4 (flavin containing dimethylaniline monoxygenase 4)
- PSTPIP2 (proline-serine-threonine phosphatase interacting protein 2)
- IFNGR2 (interferon gamma receptor 2)
- AGBL2 (AGBL carboxypeptidase 2)
- LSMEM2 (leucine rich single-pass membrane protein 2)
- SETD7 (SET domain containing 7, histone lysine methyltransferase)
- EFHC2 (EF-hand domain containing 2)
- GUCY2C (guanylate cyclase 2C)
- RNF126 (ring finger protein 126)
- TSPYL4 (TSPY like 4)
- NPTXR (neuronal pentraxin receptor)
- PLEKHG4 (pleckstrin homology and RhoGEF domain containing G4)
- RELL2 (RELT like 2)
- TLE2 (TLE family member 2, transcriptional corepressor)
- USH1C (USH1 protein network component harmonin)
- MEX3B (mex-3 RNA binding family member B)
- TEK (TEK receptor tyrosine kinase)
- MBLAC2 (metallo-beta-lactamase domain containing 2)
- DCDC2 (doublecortin domain containing 2)
- PPIL6 (peptidylprolyl isomerase like 6)
- TMEM117 (transmembrane protein 117)
- MYL7 (myosin light chain 7)
- FER1L6 (fer-1 like family member 6)
- RNF26 (ring finger protein 26)
- SEMA3G (semaphorin 3G)
- PLK5 (polo like kinase 5 (inactive))
- RNF17 (ring finger protein 17)
- FAM43B (family with sequence similarity 43 member B)
- UCN (urocortin)
- RHBDL1 (rhomboid like 1)
- MYH13 (myosin heavy chain 13)
- FBP2 (fructose-bisphosphatase 2)
- RARB (retinoic acid receptor beta)
- TRIM54 (tripartite motif containing 54)
- IHO1 (interactor of HORMAD1 1)
- RASGRP3 (RAS guanyl releasing protein 3)
- RUMY3 (RUMY family member 3)
- CDK20 (cyclin dependent kinase 20)
- EMILIN3 (elastin microfibril interfacer 3)
- PTH2R (parathyroid hormone 2 receptor)
- VSTM5 (V-set and transmembrane domain containing 5)
- ADAP2 (ArfGAP with dual PH domains 2)
- SLC17A6 (solute carrier family 17 member 6)
- TMEM121B (transmembrane protein 121B)
- PCDHGB7 (protocadherin gamma subfamily B, 7)
- CYGB (cytoglobin)
- PP2D1 (protein phosphatase 2C like domain containing 1)
- KYNU (kynureninase)
- ST8SIA4 (ST8 alpha-N-acetyl-neuraminide alpha-2,8-sialyltransferase 4)
- TMEM190 (transmembrane protein 190)
- WDR64 (WD repeat domain 64)
- SF1 (splicing factor 1)
- AGBL1 (AGBL carboxypeptidase 1)
- EPOP (elongin BC and polycomb repressive complex 2 associated protein)
- YEATS2 (YEATS domain containing 2)
- DNMBP (dynamin binding protein)
- USP24 (ubiquitin specific peptidase 24)
- CUZD1 (CUB and zona pellucida like domains 1)
- PSMB2 (proteasome 20S subunit beta 2)
- RAB5A (RAB5A, member RAS oncogene family)
- KIAA1143 (KIAA1143)
- ZNF25 (zinc finger protein 25)
- DNAH7 (dynein axonemal heavy chain 7)
- TNNI3 (troponin I3, cardiac type)
- DDR2 (discoidin domain receptor tyrosine kinase 2)
- SLC25A11 (solute carrier family 25 member 11)
- POR (cytochrome p450 oxidoreductase)
- CCDC88A (coiled-coil and HOOK domain protein 88A)
- RACGAP1 (Rac GTPase activating protein 1)
- MIER3 (MIER family member 3)
- GAS2 (growth arrest specific 2)
- PCDHGA6 (protocadherin gamma subfamily A, 6)
- IL27RA (interleukin 27 receptor subunit alpha)
- OTUD3 (OTU deubiquitinase 3)
- TMSB15C (thymosin beta 15C)
- PIGH (phosphatidylinositol glycan anchor biosynthesis class H)
- ZDHHC3 (zDHHC palmitoyltransferase 3)
- LRRC69 (leucine rich repeat containing 69)
- LRRC37B (leucine rich repeat containing 37B)
- H2AC6 (H2A clustered histone 6)
- TFRC (transferrin receptor)
- HPSE (heparanase)
- ALDH1A1 (aldehyde dehydrogenase 1 family member A1)
- SH2D2A (SH2 domain containing 2A)
- BCKDK (branched chain keto acid dehydrogenase kinase)
- APOL2 (apolipoprotein L2)
- SAP25 (Sin3A associated protein 25)
- ABCA3 (ATP binding cassette subfamily A member 3)
- TRMT6 (tRNA methyltransferase 6 non-catalytic subunit)
- NUP93 (nucleoporin 93)
- AIFM1 (apoptosis inducing factor mitochondria associated 1)
- INSC (INSC spindle orientation adaptor protein)
- UNC119B (unc-119 lipid binding chaperone B)
- ARRB1 (arrestin beta 1)

Gene list: CDX2
caudal type homeobox 2. This gene is a member of the caudal-related homeobox transcription factor gene family. The encoded protein is a major regulator of intestine-specific genes involved in cell growth an differentiation. This protein also plays a role in early embryonic development of the intestinal tract. Aberrant expression of this gene is associated with intestinal inflammation and tumorigenesis. [provided by RefSeq, Jan 2012] (NCBI Entrez Gene Database, 1045)
